# Promoter Bivalency Favors Open GSE99530 1

Organism: Mus musculus
Source: Enrichr library RNAseq Automatic GEO Signatures Mouse
Set type: genes differentially expressed between conditions of a GEO RNA-seq study

Up-regulated or higher (250):
1700025G04Rik, 2410002F23Rik, Adamts15, Adamts3, Adamts9, Adgrb2, Adgrl1, Aif1l, Alox15, Aoc3, Apln, Arhgap22, Arhgef9, Atp8b3, AW551984, Axl, B3gnt7, Bag3, Bcl11b, Bnip3, Braf, Btbd6, C77370, Ca14, Ca4,
Cacna1h, Cacng4, Caln1, Camkv, Card19, Casp2, Ccn4, Ccnjl, Cdh2, Chst11, Clstn2, Cnot6, Cracdl, Csrnp3, Ctdspl, Ctnna2, Cxcl10, Dchs1, Dclk1, Degs2, Dhdh, Dyrk2, Eef1a2, Ehd2, Emb,
Eme2, Epha1, Errfi1, Etv2, Fads2, Fam131b, Fat3, Fermt1, Fgf8, Fggy, Fkbp11, Flnc, Flt1, Flvcr1, Fndc3c1, Fndc4, Fubp1, Fzd2, Galnt12, Gbp3, Gbp4, Ghr, Gm10075, GM10478, GM21967,
Gm7729, Gpc3, Gpr153, Grik5, H2-T23, Hdc, Hrnr, Hsd11b2, Ier5, Iglon5, Igtp, Irf1, Irgm1, Itgb8, Itm2c, Kctd12b, Kif1a, Kif21a, Klhl7, Ldb2, Lef1, Lhfpl2, Lhpp, Limd2, Lpar4,
Lpar6, Lratd1, Lrrc38, Lrrc8c, Lrrfip1, Lrrk2, Lsr, Lypd6, Magel2, Maml2, Maml3, Matcap1, Lpcat4, Mfap2, Mfsd2a, Mgst1, Mllt1, Mlxip, Mmp2, Mogat2, Mrc2, Ms4a4d, Msx1, Myh10, Nek1,
Nkx1-2, Nlgn2, Tec, Nrcam, Nrk, Nsd2, Nsg2, Nt5dc2, Oasl2, Oat, Olfm1, Otx2, P3h2, P4ha1, Palld, Parp8, Pcdh18, Pde2a, Pdgfb, Pdlim3, Pfkfb3, Pkdcc, Pkia, Pak1, Pkp2,
Plagl2, Pld4, Plxnd1, Prom1, Prr36, Prtg, Psmb8, Ptgfrn, Ptpru, Pwwp3b, Pxdn, Pmp22, Rab33a, Ramp2, Rbp1, Reep2, Rem2, Rgs17, Rhou, Rimbp2, Rnf122, Rrad, Rxrg, S1pr3, Scn5a,
Sema3c, Sema3f, Sema4c, Sema5a, Serinc5, Serpine2, Setd7, Sh2b2, Sh3gl3, Shisal1, Slc16a2, Slc1a3, Slc36a4, Slc38a3, Slc40a1, Slc41a2, Slc7a8, Smad3, Snap25, Snph, Soat1, Sox11, Sox4, Sox9, Sphkap,
Spock2, Sptbn2, Srek1, St8sia2, Stk39, Susd4, Sv2a, Syndig1l, Syngap1, Syt5, Tap2, Tbc1d16, Tcaf1, Tcf7, Tdrd1, Tead2, Tgfbr3, Tmem100, Tmem119, Tmem123, Tmem267, Tmem47, Tmem98, Tnfrsf19, Tns2,
Lcp1, Tpm2, Trim46, Trim56, Trpc4, Tspan5, Ttyh3, Ube2e1, Unc93b1, Usp25, Utp14b, Vash2, Vrtn, Vsir, Vstm2b, Wnt5b, Yeats2, Zfp326, Zfp334, Zfp40, Zfp608, Zfp639, Zfp862-ps, Zfp946, Zyx

Down-regulated or lower (250):
Ssbp4, Clmb, Pcolce, Slc39a4, Stat6, Tbx21, Crisp1, Atp6v1c1, Irf2bpl, Commd4, Atp6v0c, Tyk2, Manba, Apoc2, Cstb, Adgrb1, Ctdsp2, Syngr1, Cebpzos, Majin, Sun1, Slc67a1, Ndufs5, Itgb7, Akna,
Acaa1a, Cisd3, Tmsb10, Rnf2, D030056L22Rik, Zmat4, Gfpt2, C1qtnf9, Dnase2a, Ass1, Tmem39a, AU015836, Dhrs1, Gid8, Fanci, Pou5f1, Tacc2, Nrg2, 1810010H24Rik, Hspb1, Coil, Etv4, Rnh1, Fig4, Ldhd,
Aqp3, Capn1, Ftl1-ps1, Atp5mc2, Adprh, Nkx6-3, Septin1, Sall1, Spata31d1b, Erf, Nr0b1, Rpl39, Gm10709, Eef2k, Sgk2, Map4, Ndufv1, Fer, Cln5, Ahsg, S100a11, Mboat7, Rpusd1, Fam76a, Grn,
Glb1, Hexb, Slc25a12, Trappc2, Cyp4f39, Napsa, Ubxn1, Nectin1, Polr3gl, Fetub, Llgl2, Cox4i1, Mme, Mras, Mindy1, Pla2g7, Npr1, Nedd4l, Hopx, Amdhd2, Stmn1, Gnpda1, Xrcc4, Tph2, Camk2n1,
Tuba3a, Zfp775, Nub1, Trim8, Hdac2, Plet1, Chmp1b, Was, E2f2, Tfcp2l1, Prx, Asap3, Chrna9, Fermt2, Actn1, Jak1, Cpt1a, Capns1, Rnf181, Plekhb1, Adh1, Tm7sf3, Cds2, D630039A03Rik, Krt17,
Traf3ip2, Pgap6, Irak3, Cdyl2, Crtap, Ppip5k1, Arap1, Vat1, Tigar, Rnd2, Timm8a2, Jund, Sult6b1, Twf1, Zbtb7c, Hmces, Cd9, Csrp2, Ciao3, Gm20605, Sema6c, Apoe, Sirt6, Smyd3, Cd63,
Metrn, Ctsd, Jam2, Pnp2, Stk3, Gng13, Nop53, Mccc1, Cox7b2, Gnpnat1, Ostm1, Cdsn, Slc25a14, Xab2, Fam25a, Vwf, Ap1s1, Aars2, Vdac1, Atg14, Rpl10l, Lamp1, Adap1, Pmel, Cndp2,
Sod2, Nipa1, Bckdha, Pak4, Hsd17b14, B4galt6, B4galnt4, Arcn1, AI464131, Pcolce2, Pdcl, Pnp, Ctnna1, Ech1, Rlbp1, Pdgfc, Lgals3, Atp1b1, Pdgfa, Dsg2, Klf3, Cfp, Gpa33, Atp9a, Napa,
RP24-160I20.1, Ube2l6, Grb2, Sap25, Rpl39-ps1, Higd2a, Eif2b5, Yipf4, Slc6a8, Ltbp4, Fam178b, Cdc14a, Notum, Mpzl2, GM9817, Tle5, Gpat3, Gm12291, Cd200, Sigirr, Aldh2, Cacna1a, Inhbb, Bcam, Ufc1,
Gtsf1, Mlh3, Praf2, Galk2, Chtf18, Parvb, Stk31, Sult4a1, Ccdc126, Atp6v0d1, Pex11b, Map2, Abca1, Agtrap, Ckb, Laptm5, Atp11b, Rpp25, Krt42, Amph, Pzp2, Cpped1, Fzd5, Zbtb7a, Plcd3

Study: GSE99530
